# CPC007 VCAP 6H-BRD-A55554369-10.0

Organism: Homo sapiens
Source: Enrichr library LINCS L1000 Chem Pert
Set type: genes differentially expressed after treatment with a drug or compound
Resource: https://clue.io/

Up-regulated or higher (27):
- NR4A3 (nuclear receptor subfamily 4 group A member 3)
- IL12A (interleukin 12A)
- WFDC8 (WAP four-disulfide core domain 8)
- ZNF821 (zinc finger protein 821)
- TCF3 (transcription factor 3)
- ZNF83 (zinc finger protein 83)
- ZNF783 (zinc finger protein 783)
- ARHGAP19 (Rho GTPase activating protein 19)
- PRAMEF12 (PRAME family member 12)
- PRAMEF11 (PRAME family member 11)
- NOX1 (NADPH oxidase 1)
- ZNHIT6 (zinc finger HIT-type containing 6)
- ZNF79 (zinc finger protein 79)
- PSORS1C2 (psoriasis susceptibility 1 candidate 2)
- ZNHIT2 (zinc finger HIT-type containing 2)
- RRP1B (ribosomal RNA processing 1B)
- SLC27A3 (solute carrier family 27 member 3)
- DLEC1 (DLEC1 cilia and flagella associated protein)
- CEP85 (centrosomal protein 85)
- COPS7B (COP9 signalosome subunit 7B)
- KIF22 (kinesin family member 22)
- APEH (acylaminoacyl-peptide hydrolase)
- COPS8 (COP9 signalosome subunit 8)
- HUNK (hormonally up-regulated Neu-associated kinase)
- PLXNB2 (plexin B2)
- CHMP3 (charged multivesicular body protein 3)
- IFNGR1 (interferon gamma receptor 1)

Down-regulated or lower (13):
ADAM28, CFH, GAPDH, DPM2, ATIC, PAK4, HADHB, CCHCR1, ANGPT2, ALG8, PLS1, CREBBP, ADCYAP1
